Organism: Homo sapiens
Source: Enrichr library LINCS L1000 Chem Pert Consensus Sigs
Set type: genes differentially expressed after treatment with a drug or compound
Resource: https://maayanlab.cloud/sigcom-lincs/#/Download

Up-regulated or higher (244):
A2M, ACTA2, ACTN1, ADAMTSL3, ADCY1, AMD1, ANO1, APOC2, AQP9, ARG2, ARHGDIA, ASB13, ASCL1, ASPN, ASRGL1, ATAD2, ATP6V0E2, AZGP1, BCL2A1, BEX4, BGN, BPHL, BPIFA1, CA2, CALR,
CANT1, CAPN6, CBFB, CCDC86, CCNE2, CD3E, CD83, CDC25A, CDS1, CHCHD7, CHI3L1, CHI3L2, CLDN3, CLDN8, CLEC11A, CLEC7A, CMTM6, COCH, COL10A1, COL11A1, COL3A1, COX17, CPE, CSK, CTSK,
CXCL9, CYP1B1, DCT, DDX21, DEK, DHFR, DIDO1, DLG5, DSP, EGR3, EHF, EIF5A, ELF5, ELOVL2, ENC1, ENO2, EPCAM, ESRP2, EXPH5, EYA2, F5, FADS2, FANCI, FARP1, FASN,
FEN1, FOXC1, GABRP, GALNT6, GATA3, GCH1, GINS1, GMDS, GNAS, GNLY, GOLGA8A, GREB1, GREM1, GTPBP8, GUCY1A1, HAT1, HEY1, HGSNAT, HLA-DQA1, HOXB2, IFRD2, IL17RB, IRS2, ISL1, ITPKB,
KCND3, KCNN2, KDELR3, KLHL27, KLK3, KRT23, LAMP3, LAPTM5, LCP1, LGALS2, LOX, LRRC1, LRRC8B, LSM5, LTF, LUM, LYN, LYRM2, LYZ, MAGED1, MAPK13, MARCKSL1, MBOAT7, MBP, MCM10,
MCM4, MDK, MLF2, MLPH, MMP11, MMP9, MREG, MRPS2, MSMB, MTUS1, MUC5B, MXRA5, NAA15, NCALD, NDRG2, NFAT5, NFIB, NID1, NKX3-1, NOX4, OAT, OBSL1, OSBPL10, PAK1IP1, PASK,
PBX3, PCLAF, PCP4, PDGFRL, PDZRN3, PEG3, PER2, PHLDA2, PIK3R1, PIPOX, PLAT, PLEK, PLEKHB1, PLXDC1, PNMA8A, POLE3, POSTN, PPM1H, PRKAR2B, PRP4K, PRR15L, PRSS8, PSMD6, PTPRE, RAB27A,
RFC3, RFC5, RGCC, RGS4, RNH1, RORA, RRM1, RRM2, RRP12, RRS1, SAMD4A, SCD5, SDC2, SERPINA1, SERPINA3, SERPINF1, SETD6, SFRP1, SHTN1, SLC25A11, SLC44A4, SLC5A6, SLC6A14, SNAI2, SORBS2,
SOX9, SPDEF, SPHK1, SPON2, SPTSSA, SRSF6, SSX2IP, ST3GAL6, STK39, SYBU, TARP, TBC1D30, TCTA, TERT, TF, TFAM, TFRC, TGIF2, THBS1, THBS2, TIGAR, TIMM9, TM7SF2, TMEM158, TMPRSS3,
TMX4, TOX3, TREM1, TRPS1, TSPYL4, TUBB2A, UBE2E3, USP13, VCAN, VDR, VPS51, WFDC2, WSB2, ZBED1, ZCCHC2, ZNF107, ZNF274, ZNF331, ZNF512B

Down-regulated or lower (243):
ABCC3, ABCG2, ABHD4, ABLIM3, ACE2, ACKR1, ACLY, ACTA1, ACTC1, ADGRG2, ADIRF, AKR1B1, AKR1B10, AKR1C1, AKR1C2, AKR1C3, ALDH1A1, ALDH3A1, AMIGO2, ANXA4, AQP1, ASNS, ASS1, ATP10B, ATP2B1,
BIN1, BLVRB, BMP2, BPGM, BSG, C1QB, CALB1, CARHSP1, CASP1, CASP10, CASP3, CAV1, CAV2, CAVIN2, CDA, CEACAM6, CFD, CHAC1, CHRDL1, CKM, CLEC3B, CLIP3, CLU, CNOT4, CNPY3,
COL14A1, COX5B, CPS1, CRCT1, CRK, CRYAB, CSRP1, CTH, CXCL2, CXCL3, CXCL5, DAPK1, DEFB1, DES, DHRS2, DNAJB4, DNAJC6, DSG3, DUOX2, DUSP5, E2F2, ECM1, EIF1AY, EIF5, ELANE,
ELK3, EPHB2, FABP4, FABP5, FADS3, FBLN1, FGFR3, FSTL3, FUCA1, FXYD1, FXYD5, G6PD, GABRE, GALC, GALNT14, GATA6, GATM, GDE1, GNAI1, GNG11, GPRC5A, GSTM3, GSTP1, HBD, HEATR1,
HMG20B, HMGCS2, HOPX, ID1, IFI44L, IFIT1, IFIT3, IFITM1, IFITM2, IGF2BP3, IGFBP3, IGFBP4, IGFBP5, IL15, INPP4A, ITM2C, JPT1, JUP, KBTBD11, KDM3A, KRT13, KRT20, KRT6A, KRT7, KYNU,
LBH, LCN2, LEPR, LMO4, MALL, ME2, MEF2C, MET, MFAP4, MKNK2, MT1H, MT1M, MVP, MX1, MYC, MYH11, MYOF, MZB1, NAV3, NDNF, NLGN4X, NMRK1, NPR3, NR0B1, NRCAM,
NT5E, NTRK2, NTS, NYNRIN, OAS1, OGA, OGT, OPTN, PALM, PARP12, PCDH9, PCSK5, PDK4, PDZK1IP1, PELI2, PIK3C2B, PLIN3, PLPP1, POLR2I, POPDC3, PPARG, PPP1R3C, PRKD2, PROCR, PRUNE2,
PSAT1, PTGER4, RAPGEF2, RASA1, RBM34, REEP5, RHCG, RPL39L, RPS26, RPS4Y1, S100A2, S100A7, S100A8, S100A9, S100P, SEMA3A, SERPINE2, SH3YL1, SIRT3, SLC1A1, SLC27A2, SLC37A4, SLC38A1, SLC38A2, SLC7A11,
SLPI, SMAD3, SMARCE1, SNAP25, SPINK1, SPP1, SPRR1A, SPRR1B, SPRR2B, SPRR3, SPTBN1, SRPX, SRPX2, SST, STK32B, STK38, STOM, TBCB, TGFBR2, TLE4, TLR4, TM4SF1, TM4SF20, TM4SF4, TMBIM1,
TMEM147, TNFAIP2, TNFSF10, TNXB, TPSAB1, TPSB2, TSPAN13, TSPAN7, TSPAN8, TUBA4A, TXNDC9, UCHL1, VNN1, VPREB1, VPS4B, VSIG4, ZEB2, ZNF423

Gene set: Taxifolin
